Histone-Methyltransferase Dot1L Antileukemic Dataset GSE149184 2
Homo sapiens, Enrichr library RNAseq Automatic GEO Signatures Human

Study: GSE149184
Set type: genes differentially expressed between conditions of a GEO RNA-seq study

Up-regulated or higher (250):
ABCA1, ACP3, ADA2, ADAMTS1, ADAMTS5, ADRB2, AFF3, AK4, AKR1B1, ANKRD28, ANXA2, AP1S2, ARHGAP25, ARHGAP26, ARHGAP30, ARID5B, ARL4C, ARPC5, ARRB2, ATP5F1E, ATP6V1A, ATP8A2, BAMBI, BASP1, BMP2,
BNIP3L, BRF2, C12orf57, C12orf75, C14orf93, C19orf38, CACNB4, CAPN2, CAV1, CBFA2T3, CBLB, CBX6, CCM2, CCNA1, CCNG2, CCR2, CD36, CD52, CD74, CD84, CD86, CDC42EP3, CDH3, CES1, CFD,
CFL1, CHST2, CLEC12A, CORO1A, CPNE3, CPVL, CST3, CST7, CSTB, CTNNA2, CX3CR1, CXCR4, CYP1B1, CYTIP, DAB2, DBI, DENND1C, DEPP1, DEPTOR, DHRS9, DPYSL2, DPYSL3, DTNA, EBF1, EEPD1,
EIF4EBP2, ELAVL4, ELOB, EMP1, ENC1, ERG28, FADS1, FADS2, FCGR2A, FCGR2B, FCGR2C, FGL2, FOSL2, FRY, FTL, FUCA1, FYB1, GABRA4, GAPT, GBP2, GLIPR1, GLIPR2, GNAI2, GNG11, GPC3,
GPR183, GPR85, GSTP1, HCST, HEXB, HLA-DQB1, ICAM3, IL10RA, IL13RA1, IL16, IL17RA, IL6R, IL7R, ILDR2, IPCEF1, IRS2, ITGB2, JUN, KCNE3, KCTD12, KIAA0040, KIAA0408, KLF6, KLHL4, LAPTM5,
LILRA2, LILRB4, LMNA, LPXN, LY86, LYPLAL1, LYZ, MACROH2A1, MAP7, MAPK14, MARCKS, MCUB, MMP2, MMP24, MMP24OS, MNDA, MPO, MS4A3, MSRB1, MSRB3, MT1F, MYLIP, MYO1G, NAV1, NBDY,
NEGR1, NFATC2, NFE2, NHERF1, NPC2, NR2F2, NRP1, NT5DC2, NXPE3, OLIG1, OLIG2, OTULINL, P2RY6, PAQR8, PCNX2, PDE3A, PDE3B, PDGFRL, PKIB, PKM, PLAC8, PLD4, POLR1F, PRCP, PRDM1,
PRKAR2B, PTGR1, PTMS, PTPN14, PTPRC, QSOX1, RABAC1, RALGAPA2, RASSF5, RBM47, RGS18, RNF130, RNF222, RPL28, RUNX1, S100A4, S100A6, SAMHD1, SAMSN1, SAT1, SEMA3A, SEMA6A, SERF2, SEZ6L2, SH3BGRL3,
SH3BP5, SLC1A3, SLC36A1, SLC43A2, SLC44A1, SLC8A1, SLCO3A1, SLITRK5, SLPI, SMIM24, SNX1, SNX20, SORL1, SP100, SPEF2, SSBP3, ST3GAL6, STARD13, TAGAP, TENT5A, TFAP2C, TFEC, TGFB2, THBD, TIMP1,
TIMP2, TLR2, TLR4, TMC8, TNFAIP8, TNFSF13B, TNFSF14, TNN, TNNT1, TOX, TPST2, TRIM22, TSHZ3, TSPAN14, TSPOAP1, TUBA1A, TUBA4A, UPB1, UQCC5, VCL, XYLT1, ZFYVE28, ZNF438, ZNF467, ZNF740

Down-regulated or lower (250):
VLDLR, TLNRD1, BMP8B, SNX5, ADAT2, AHCTF1, MARCHF7, NCS1, HOMER1, UBA2, NCAM2, KDM7A, NFIX, SLC16A1, NOL7, CCN6, CHD7, DNAJC2, MTR, KCTD15, ARHGAP21, SENP6, SLC43A1, BAG2, IQCB1,
MAGOHB, PAWR, NKAPP1, HNRNPLL, WHAMMP3, VKORC1L1, GPD2, TAF4B, PIGL, WDR74, STOML2, HOXA3, RCL1, S100P, ASF1A, ATF4, PDCD6IPP2, PYCR1, GOLGA8A, ALDH1L2, DBNDD2, CCDC14, PA2G4, CAMKK2, PARP14,
SOCS2, CALU, CNOT6L, GRPEL1, SCAF11, JCAD, CNKSR2, AR, UBASH3B, GPT2, SOBP, CCPG1, NPR3, DDIT4, EIF4E3, YJEFN3, EGR1, EXOSC8, DIS3L, CHRFAM7A, CLPB, ASNS, WNK1, ONECUT2, HSPA9,
CCDC59, RDX, TIMCC, MYADM, CBS, RUMY4, REEP3, HES1, ARHGAP11A, AARS1, SNAPC1, ASS1, TAX1BP1, BATF3, PTER, SHOX2, ANXA2R, RCN1, DRC8, PROK2, TTC28, TARBP1, PDIA6, CEP85L, KRAS,
DNAJC1, CD38, PGM3, CTH, TPD52, CHCHD7, SMAGP, FOXD1, DNASE2, NASP, DNM1P46, CCDC169, LARP1B, PTK2, NFIA, INTS13, CCND1, TRIM13, MNS1, FARSA, COPS2, WARS1, DCAF10, KCNG1, KIF5B,
CFAP97, PARP8, STXBP5, CYP4V2, TCF12, SESN2, TUBE1, DLAT, ITGB1, KPNA4, CDC42EP1, IVNS1ABP, U2SURP, NRIP1, BLM, NUP155, BBX, PHIP, IGF2BP2, FOXP1, PTPRN2, CD302, GRB10, EIF1AY, RPAP3,
LRPPRC, PALS2, MAN2A2, CEBPG, TRIB3, ZNF516, BCAP29, PAX5, LOC102724560, HOXA5, USP31, DACH1, LZIC, EIF4EBP1, MRPS30, SLC7A1, PSAT1, STC2, C6orf120, AHI1, CCDC34, IRF1, RNF187, TBC1D16, PHF10,
PBX3, MIR1915HG, RBCK1, RHOBTB3, CDK13, ESF1, NUP88, LMAN1, RUMY1, MND1, NUCB2, KRR1, RPF2, HMGA2, PSME2, CACNA2D4, CHCHD10, TSR1, MTHFD1L, PLXNA1, NR2F1, NCAPG, CDADC1, NEXN, BCAT1,
LRG1, XBP1, NIPA1, PSMG1, KDM5B, BCL2L11, DLX6, ADGRL3, HSPA4L, CPAP, GAB2, EGLN1, SLC7A5, TEC, YARS1, RAB11FIP2, MYO6, INAVA, SERBP1, POLR3G, DIAPH3, FES, NCAM1, SKIDA1, NOG,
RTCA, CHAC1, LARS1, JMJD1C, GYG1, TMEM154, MEF2C, PLS1, GOT1, MEIS1, TMEM65, THUMPD3, RRAS2, RBM34, UCHL5, VRK2, MTHFD2, AK6, AJUBA, NCOR1, GOLGA8N, SMIM10, FAM20C, ANXA4, SYNPO2
